# BRD-K27630941_N-(2-methoxyphenyl)-4-morpholino-6-(pyrrolidin-1-yl)-1,3,5-triazin-2-amine hw-gc-act01_A375_24.0_h_10.0_um

Organism: Homo sapiens
Source: Harmonizome dataset LINCS L1000 CMAP Signatures of Differentially Expressed Genes for Small Molecules
Set type: small molecule perturbation
Association: gene-small molecule associations by differential expression of gene following small molecule perturbation
Measurement: gene expression by L1000 assay

Increased expression (88):
1060P11.3, ACKR3, ADGRG1, ADIRF, ADRB2, AHNAK2, ANGPTL2, APOD, ARL4C, ASPN, ATF3, ATP9A, AVPI1, BASP1, BEX3, C14orf132, CCN3, CD163, CD36, CD55, CDKN1C, CELF2, CHI3L1, CLDN3, CLIC5,
COL8A2, COMP, CTSK, CYP4B1, DPP4, EEF1A2, ENO2, EPB41L4B, FTH1, GAS1, GEM, GNPDA1, GNPTAB, GPNMB, GPR137B, HMGA2, HMOX1, HTATIP2, IL24, IRS2, ISG15, MAFF, MAN1A1, MLPH, MT1E,
MT1F, MT1X, MTSS1, NEFH, NFIL3, PCP4, PDGFRL, PEG10, PLIN2, PRELP, PRUNE2, PTPRK, RARRES2, RGCC, RGS1, RND3, RPS6KA2, RRAGD, SCG5, SCUBE2, SFRP4, SIK1, SLCO4A1, SLN, SNCA,
SPON1, SQSTM1, TACC2, TIPARP, TMEM158, TNC, TNNT1, TPP1, TPSAB1, TPSB2, TSPAN7, TTC39A, VAT1

Decreased expression (34):
CLC, LRRC17, MGP, CTNNAL1, FGFR3, SPARC, SCML1, TLR4, ALDH1A1, PITX1, BCHE, RFC2, ENPP2, CHEK2, CD59, PLAT, CDC42, LMO2, KRT13, PLBD1, COL3A1, CSGALNACT1, TNFSF10, S100A12, TFPI,
ADD3, CEACAM6, SPRR3, RGS5, GATM, S100A7, SERPINB6, CTSV, IL6ST
